GSE102505 5 V 3 TUNICAMYCIN HUMAN
Homo sapiens, Enrichr library RummaGEO DrugPerturbations 2025

Study: GSE102505
Set type: genes differentially expressed after treatment with a drug or compound
Resource: https://rummageo.com/

Up-regulated or higher (844):
AARS1, ABCA1, ABCC3, ABHD4, ABLIM3, ACBD3, ACCS, ACP6, ACSL3, ACTN1, ACTN4, ACTR3, ADAM12, ADAMTS12, ADAMTSL1, ADRA1B, AFF2, AHCYL1, AIFM2, AK2, AK3, AK4, AKAP12, AKIRIN1, AKNA,
ALCAM, ALDH1A3, ALG2, ALG5, ALKBH5, ALPK1, AMIGO2, AMOT, ANGPT1, ANK1, ANK3, ANKRD11, ANO10, ANXA1, ANXA2, ANXA7, AP1S2, AP2A2, AP2M1, AP5Z1, API5, APOOL, APTX, ARHGAP10, ARHGAP18,
ARHGAP29, ARHGEF28, ARIH2, ARL14EP, ARL4A, ARMCX5, ARSG, ASB1, ASNS, ATF3, ATG12, ATG13, ATP1B1, ATP1B3, ATP5F1E, ATP6AP2, ATP6V0E1, ATP6V1C2, AXL, BACE1, BACE2, BAG2, BDNF, BHLHE41, BLOC1S2,
BNIP3, BRWD3, BTBD7, BTC, C15orf61, C1GALT1, C21orf91, C5orf46, C6orf89, CALCOCO2, CALR, CANX, CAP1, CAPN2, CAPRIN1, CARM1, CARS1, CATSPERH, CAV1, CAV2, CAVIN1, CBARP, CCDC25, CCDC73, CCDC80,
CCDC91, CCNDBP1, CCNJL, CCPG1, CD24, CD274, CD44, CD99, CDC42EP3, CDC50A, CDC6, CDH11, CDH4, CDK6, CEBPG, CEBPZOS, CELF1, CEP126, CEP164, CEP70, CFAP300, CFAP73, CFH, CHCHD7, CHD3,
CHURC1-FNTB, CISD2, CKAP4, CLIC4, CLINT1, CLIP4, CLMP, CLSTN1, CLVS1, CMKLR2, CMTM8, CNN3, CNPY2, CNTN1, COL11A1, COL12A1, COL14A1, COL1A2, COL5A1, COL5A2, COL8A1, COLGALT2, COPA, COPB1, COPB2,
COPS2, CORO1B, COX19, COX20, COX6B2, COX7B, CPA6, CPEB4, CRACD, CREB3L4, CRIM1, CRK, CRYBG1, CSDE1, CSNK1A1, CSTA, CTBS, CTSO, CUL4B, CWC27, CXCL3, CXXC1, CYB561, CYBRD1, CYRIB,
DAB2, DACH1, DAZAP1, DCAF13, DCBLD2, DCLK1, DDIT3, DDOST, DDR2, DDX27, DDX3Y, DDX49, DENND1A, DENND5B, DEPP1, DERL1, DERL2, DFFA, DGAT1, DIO2, DLC1, DLG1, DLGAP1, DMRTA1, DNAJB11,
DNAJC10, DNAJC3, DNASE2, DPAGT1, DRC9, DSCAM, DSTN, DYRK3, ECE1, EDIL3, EEF1AKMT2, EEIG1, EFEMP1, EFHD2, EFNB2, EFR3A, EHD1, EIF1, EIF1AY, EIF2AK1, EIF2S2, EIF3F, EIF3H, EIF3J, EIF3M,
EIF4A1, EIF4G1, EIF5, ELF4, ELL2, EMC3, EME1, ENO1, EOLA1, EPHA3, EPM2AIP1, EPS8, EPSTI1, ERBIN, ERGIC1, ERLEC1, ERP29, ERP44, ERRFI1, ETS2, EVA1A, EXT2, FAH, FBN1, FBXO25,
FBXO32, FBXW10, FBXW10B, FCF1, FER1L6, FEZ2, FGF13, FGF5, FHL2, FIBIN, FICD, FKBP14, FLII, FLNB, FLRT1, FN1, FNDC3B, FOSL2, FOXH1, FOXL1, FOXP1, FRA10AC1, FRAS1, FTH1, FYRD1,
FYTTD1, FZD6, GABARAPL1, GADD45A, GALNT6, GARS1, GASK1B, GATA3, GATA6, GBE1, GBP1, GBP5, GCA, GCLC, GCLM, GCNT2, GFM1, GFPT1, GFRA1, GGCT, GHITM, GLIS3, GMNN, GNAI3, GNB1,
GNG12, GNPDA1, GOLGA8B, GOLT1A, GOLT1B, GOPC, GORASP2, GPAT3, GPBP1L1, GPC4, GPD2, GPN1, GPR176, GPRC5A, GPX8, GRAMD2B, GRB10, GRID2, GSAP, GSTM3, GUCY1A2, H2AJ, HDAC9, HDDC3, HDLBP,
HEBP2, HERPUD1, HIPK3, HKDC1, HMGN5, HMOX1, HNMT, HOXB7, HOXD10, HOXD11, HOXD8, HS3ST3A1, HS3ST3B1, HSP90B1, HSPA13, HSPA5, HSPA9, HSPH1, HYOU1, IAH1, IFI16, IFRD1, IGF2BP2, IL11, IL13RA1,
IL18, IL21R, IL31RA, IL6, IL6ST, IL7R, INSIG1, INSYN2B, IRAK1, IRAK4, IRF1, IRF2BP2, IRS1, ITGA4, ITGB1, ITGB5, ITM2B, JAK1, JARID2, JMY, JTB, JUN, KCMF1, KCNMA1, KCNMB4,
KDELR1, KDM5D, KHDC1, KHDRBS3, KIAA1217, KIF1C, KITLG, KLF5, KLHDC7B, KLHL5, KRCC1, KRT18, KRT8, KRT80, LAMA4, LAMP2, LANCL3, LAYN, LDOC1, LEF1, LGALS8, LIMCH1, LIMS1, LIN7C, LINGO2,
LIPG, LITAF, LLPH, LMAN1, LMO4, LOX, LOXL2, LRATD1, LRRC49, LRRC59, LRRC75A, LRRC8D, LRRFIP1, LTBP1, LTF, LURAP1L, LYSMD3, MAGT1, MAN1A2, MAP1B, MAP1LC3B, MAP3K13, MAPK6, MARS1, MAST4,
MBD4, MCFD2, MDH2, MED8, MEF2C, MESD, METTL15, MICA, MMP1, MMP13, MMP14, MOCOS, MON1B, MOXD1, MPZ, MRE11, MRGBP, MRNIP, MRPL33, MRPS34, MSANTD3, MTAP, MTCH2, MTDH, MTHFD2,
MTHFD2L, MUC15, MUSK, MYADM, MYH9, MYL12B, MYO1E, NAMPT, NBAS, NBDY, NCBP2, NCEH1, NCOA7, NDC1, NDUFAF2, NDUFB9, NEBL, NEFL, NEXN, NF2, NFE2L1, NFKBIA, NIBAN1, NKX6-2, NLRP2B,
NMI, NNMT, NNT, NQO1, NR3C1, NRG1, NRN1, NRP2, NSA2, NT5C3A, NTM, NUCB2, NUDT16, NUDT22, OAZ1, OCLN, OGT, OPTN, ORMDL2, OS9, OSCAR, OSTC, OTOGL, OXCT1, P3H2,
P4HA1, P4HA2, P4HB, PAF1, PAFAH1B1, PALLD, PAPPA2, PARVA, PAWR, PCDH10, PCDH20, PCYT1A, PDCD10, PDE1C, PDE4D, PDGFD, PDHX, PDIA3, PDIA4, PDIA6, PEA15, PEX16, PEX6, PFKFB2, PGK1,
PGRMC2, PHACTR4, PHEX, PHF21A, PHGDH, PHLDB2, PINK1, PIP4K2A, PKN1, PLAAT3, PLAT, PLD3, PLEKHA2, PLEKHN1, PLK2, PLOD2, PLPP5, PLSCR1, PMAIP1, PMEPA1, PNRC1, POLD4, POMP, POPDC3, POU3F4,
PPARGC1A, PPCS, PPHLN1, PPP1R15A, PPP2R2B, PPP4R3B, PRDM16, PRDX1, PREPL, PRICKLE2, PRKAB2, PRKAR2A, PROSER1, PRR5L, PRSS12, PRSS23, PSMA4, PSMA7, PSMD2, PTGR1, PTP4A2, PTPMT1, PTPRJ, PTX3, PUS7L,
PVR, PXDN, QSOX1, RAB22A, RAB2A, RAB31, RAB6A, RABEPK, RAI14, RBAK-RBAKDN, RBCK1, RBM20, RBM24, RBMS1, RBMS3, RCAN1, RCN1, REEP5, RER1, RHOQ, RIMS3, RIPK2, RNASE1, RND3, RNF10,
RNF115, RNF135, RNF139, RNF14, RNF145, RNF181, RNF216, RNF217, RORB, RPF1, RPL15, RPL21, RPL22, RPL35A, RPL5, RPN2, RPS20, RPS4Y1, RRAGC, RTCA, RTN3, RTN4, RUNX1T1, S100Z, SACK1G,
SAMD9, SARS1, SATB1, SBNO1, SCAMP1, SCD, SCN9A, SEC22B, SEC23B, SEC24D, SEC61A1, SEC62, SEC63, SEL1L, SELENOK, SELENOS, SEMA3C, SEPHS2, SERINC3, SERP1, SERPINB1, SERPINE1, SERPINE2, SESN2, SFRP4,
SFTPA2, SH2D4A, SH3BP5, SH3GLB1, SH3RF2, SHB, SHMT2, SIL1, SIM1, SIX1, SKAP2, SKIL, SLC16A1, SLC16A3, SLC1A4, SLC25A23, SLC2A1, SLC31A1, SLC33A1, SLC35E1, SLC38A1, SLC38A2, SLC38A6, SLC46A3, SLC6A8,
SLC7A1, SLC7A11, SLC9A7, SLCO1B3, SLCO3A1, SLCO5A1, SLFN11, SLFN5, SLIT2, SLITRK6, SLTM, SLU7, SMAGP, SMARCA1, SMARCA2, SMIM14, SMIM15, SNAPC1, SNAPC5, SNF8, SNX14, SNX18, SNX19, SORBS2, SPART,
SPCS2, SPNS1, SPRYD7, SPX, SRGAP1, SRP19, SRP68, SRPRB, SSR1, SSR3, STAC, STK17A, STK32A, STT3A, STX3, STXBP6, SWAP70, SYF2, SYT1, TACC1, TAPT1, TATDN1, TAX1BP1, TBC1D30, TBX3,
TCEA1, TENM2, TENT4B, TENT5A, TEX261, TFB1M, THAP10, THSD4, THY1, TIFA, TIMM10, TLCD4, TLR4, TLR6, TM9SF3, TMBIM6, TMED5, TMED7, TMED9, TMEM132D, TMEM167A, TMEM184A, TMEM200B, TMEM39A, TMEM50B,
TMEM65, TMEM79, TMEM87B, TMPRSS15, TMTC1, TMUB2, TMX3, TNFAIP2, TNFAIP3, TNFRSF10A, TNFRSF10B, TNFRSF9, TNFSF18, TNNC1, TNS3, TOX, TPBG, TPCN2, TPD52, TPT1, TRA2A, TRAM1, TRIM2, TRIM25, TRIM26,
TRIM44, TRMT10B, TRNAU1AP, TSEN34, TTC1, TTC17, TTC39B, TTLL7, TUBA4A, TUFT1, TULP3, TWIST1, TXNDC17, TXNRD1, UAP1, UBA2, UBE2H, UBXN11, UCHL1, UFM1, UGCG, UGDH, UPP1, UQCRB, USP48,
USP53, USP8, USP9Y, UTP14C, UTY, VEGFA, VLDLR, VMP1, VSIG10L2, WAC, WARS1, WASF2, WDR41, WIPI1, WIPI2, WLS, XKR6, YARS1, YBX1, YIPF5, YIPF6, YPEL5, YWHAZ, ZBED3, ZBTB7A,
ZCCHC17, ZDHHC21, ZDHHC24, ZFHX3, ZFP28, ZFP36L1, ZFY, ZNF22, ZNF226, ZNF419, ZNF469, ZNF518B, ZNF593OS, ZNF639, ZNF740, ZNF804A, ZNG1E, ZPR1, ZZZ3

Down-regulated or lower (1367):
TRMT2A RUNX3 SLC13A3 GLI2 BCR ABLIM2 ABCA2 IGSF9B RBL1 CLU ELAPOR2 NEK2 IRX2 PRKAR2B BCL11A CD209 CALM1 HMGCS1 TBX1 OR2M3 RLBP1 ZSCAN18 DNAAF11 CSPG4 PRAG1
CCDC148 PRIMPOL PGAP4 CNNM3 E2F1 MARCHF6 SYNE2 GALNT1 PCYT1B ATXN10 FAM90A1 KLHL4 SHISAL1 AARS2 SOX5 RFX4 GINS2 MYH11 RPL38 CDKN2A TCEAL4 RBX1 KLRK1 CXCL14 PLIN2
KCNC1 DNAH9 RIBC2 GABRE WDR49 ANKRD23 ARPIN-AP3S2 PNPLA3 C18orf54 HMGXB4 SLC16A10 NPTXR TCF7L1 TXLNG PCYOX1L CCT3 AGXT HLF S100B ENOSF1 UTP18 HDAC6 INPP4A RSBN1L EGR1
KCNA2 LRRC17 ATP10A NSD2 CEP162 PBK CA10 CHRNA4 ZEB1 MYH10 RHD TMC4 TAGLN3 SLC47A1 ATP8A1 FANCA METTL9 ANKRD40CL SLC25A48 KATNAL2 PDK4 TRIB2 NCAPH PPP2R5C NTF3
DYNC2LI1 PLEKHA5 INKA2 POTEJ PTGR3 BCL6 GREB1L VRK2 WSB1 RPH3A FKBP3 MAF DTL CHGB RGMA SLC25A6 GKN1 TSPAN14 PCDHGA10 KCNC4 NF1 ACTN2 MARCHF2 CIP2A TIAM1
ENTPD1 YEATS4 RANBP2 CNDP2 PROCA1 ADGRA3 ST13 METAP1 TMEM97 ISY1-RAB43 CERS1 CAPN9 GPR155 CHURC1 SLC15A2 CCL27 GABRB2 PGBD5 KIF11 RRAGD SPG7 BAHCC1 FAM181B ARL10 PRPF40B
NREP DEGS2 ZNF215 CT45A10 NAB1 SRGAP2 APBA2 FREM2 HHEX CLSPN POLR2A ZIC4 HOXA9 MAGEB2 GOLGA8H SMIM10L2B TXNDC16 SLC25A27 RSPH9 NCAPD2 KCNS2 POTEE GRM1 EMP2 PIGU
SPARCL1 SPRY2 NCAN DCAF7 EDA PRAME CTSV NUCKS1 CCND2 ABCG2 FIMP1 SCG3 SH3D19 FZD9 EXO1 PDE9A CHRM3 KCNJ10 SRP14 CAMK4 CCNE1 MPP2 UFD1 CACNG7 NHSL1
AFG2A CHD6 IGFBP5 CNTN2 SUMO2 SYP KCNH2 SYT17 KMT2E ZNF695 TFDP2 ZNF704 RFXAP RANBP17 NFIA SMAD2 MOB3B LDHC DUSP6 PRCP FZD5 WEE1 GVQW3 IQGAP2 TGFA
PMS2 PPP2R3C NANOS2 ZNF713 CECR2 PDK2 CSPG5 ZNF407 ANXA6 LUC7L GRID1 PSMD1 GRAMD1B HBG1 ZNF74 THOC2 FYCO1 LBR DPF1 KLHL8 SLIT3 HUNK CREB5 SLC5A9 KRR1
RET SLC2A13 KLHL23 OTUB2 NFAM1 QTGAL TNFRSF13C TPX2 NOS1AP RHBDL3 FANCM MOGAT3 ZMAT1 NOM1 TSPAN18 PNN JPT2 IGFBPL1 MCM4 METRN PON2 NES PRTFDC1 PLAC9 KCNH3
IFT27 PNMA8A RPS6KA5 DAXX USP9X EFNB1 DDX24 RASGRP1 CCDC88A ARL17B NCKAP5 PLA2G3 NIN SPRED1 EFS DICER1 PIK3R3 CCNA2 PDZD4 CYTL1 IQCK MSX1 TMT1A LRRN2 HELZ
EPAS1 CHAF1A HFM1 ATAD5 GMNN MCM3 SPRY4 DNMBP ARHGAP21 BTG2 SPATA21 OSR1 KCNRG LMF1 GPRC5B SCN4B CDC42BPB PPIG CBX5 BTN3A2 TRAF6 GALNT11 TPSG1 SHPRH ANKRD18A
KCND3 WDR13 PALD1 CRLF3 REV3L POLA1 CCDC14 RIMS2 TNNI3 CNOT6L PCOLCE2 SPATA6 SCARF2 ARHGEF9 OR10A4 RASA4 ZNF680 CDHR1 ST3GAL6 CMBL SLC38A3 MPV17L CREG1 HOXC9 CENPU
INSR TXNRD3 TBC1D16 DGKA GTF3C1 SLC17A9 GPR158 SYN2 PTCH1 PREX1 CCDC88C BUB1B-PAK6 OTUD5 AP1B1 DBF4 TFAP4 MAPT ARHGEF40 SLC39A10 CA2 LHX2 APBB1 DDX11 DCAF5 DPP4
SPDYE21 CASK MARCKSL1 MAD2L1 SNRPN TCF7L2 CCDC8 ACOT11 XRCC2 ST8SIA5 EPN2 GAS1 CAMK1D GOLGA8A EYA4 CENPE TSACC SGSM1 SLITRK3 PHIP NKX6-1 LPAR6 FGD1 ZKSCAN1 TRAF7
SPARC LRRTM2 FAM89A BUB1B TXNIP FAF1 SFMBT2 CLASP1 EPCIP TCHH BRSK2 PCDHGA12 HR KIAA1671 SMC1A CORO2A USP11 PILRB PROX1 NOTCH3 RCAN2 SESTD1 GRIP2 RHOU COX16
CLMN XYLT1 RADIL TDRP KCNK15 VWA5A SHC3 DRC12 ARID4B POU3F1 IRAG1 MEX3A ATE1 HAUS1 CELSR2 HERC2 DCC SLC26A4 H1-5 AQP7B EFEMP2 DDX39B CYFIP2 NINL KIF5C
SRSF12 CPNE7 SIMC1 KNL1 IPO9 GAK CCDC102B CENPV ARHGEF19 RERE CYRIA TM4SF20 RHOJ SAPCD2 PPP1R1B TSPYL1 CTSA TMC6 PTP4A3 MFGE8 PIAS2 MYCN CFAP54 AGTPBP1 PRR11
GJB1 TBCE MOCS1 TMEM231 FKBP5 SLC8A3 HTR5A PLCH1 FMNL2 ALDH7A1 CA12 DPYSL5 LPCAT1 SALL3 MT3 GIGYF1 TEX15 NME4 USP27X TCEAL8 CRACR2A GPM6B PCDH10 DGCR6L MBTD1
BRIP1 MKI67 TXN2 MEGF11 SPTAN1 HIVEP3 KCNN3 SLC9A2 PARVG RTN1 NASP ZNF750 STAT5B TNRC6B SAYSD1 SEMA6A PCNX4 SRSF3 ANKRD36 OR8G1 DISC1 RBM10 BCORL1 SEMA3G PCBD1
LNP1 ZNF589 ANXA2R MMP16 KCNQ2 PRKX CRTAC1 CORO2B RHOXF2 NCAM1 PTPRZ1 RBM3 PKHD1 VWA1 PTPN13 MTR PRIM1 TUBGCP5 TTR LDHB RBM12 GOLGA8B BMPR1A SLC22A17 SPAG5
PSTPIP2 THBS2 POLR2J3 HRH2 DLK1 ARSD NGEF WFDC3 PLEKHA6 KY ZFAND4 PKIB ZSCAN23 GRM6 CHCHD5 MYH14 NCAPH2 ZNF629 AGBL1 MAST3 TUG1 CDK5R1 PCBP3 HIC2 UNC80
SLC2A11 LRRC3 MAGI2 KIF22 HADH DHFR IPO5 GSTT1 STARD9 HJURP SESN1 ADAMTSL3 DRAXIN MRPL30 POLDIP3 ICA1 MTHFD1 RIMS4 CHD1 IQSEC1 MTTP CCNE2 LY6E PSRC1 SDC3
TCF12 GPM6A TGFBR1 TMEM8B ADAM22 SH3GL2 SLC2A10 GAS7 HOXC4 ATP11A ZWINT CHDH TOP2A ASCL1 SLC39A6 SIM2 SLC6A15 NONO TECRL FGFBP3 TET1 CFAP91 FARP1 OR56A4 CBX2
ZNF214 COL15A1 COL4A2 PNMA6A TOP2B DTX4 CENPT KLHDC8A ITGAL BRF1 SLC6A11 SLCO4A1 VRK1 TIGD7 BMP2 NUDT10 IQCC SOBP SOX2 CSRNP3 SMC1B CTNNA2 YWHAH CELSR1 KIAA0930
LUC7L3 GRIK3 P3H3 RTL5 BEX2 SLC26A2 ITGA6 BMP7 ZNF24 KIF1A NEDD4L TSHZ2 POLR2F PTPRA DUSP2 TMEM179 PCDHB16 BCOR STK32B ECI2 SKA2 LRRC4B TIMELESS ZNF618 CHCHD10
HYDIN TOX2 CXADR PLLP GPRIN1 KIAA0586 TPPP3 MSI2 CDK1 NSUN5 PDPN LONRF2 LSAMP ATP8A2 ID4 GLUL MATK RNF212B RHBDD1 ZNF445 MAMSTR PTN SHROOM2 ABCA5 BUB1
EPHB1 TMSB15B FXYD6-FXYD2 GDPD2 CELF2 LARGE1 ARID4A DGCR8 SNRNP25 VAX1 XXYLT1 GTF3C4 SUPT16H CTTNBP2 GLB1L3 TSLIG3B SLC5A4 VASH2 CHRNA9 EPHB3 FANCL SOX4 POTEI EGFR ERN2
KBTBD11 CCDC188 METTL8 ADRB1 ATP1B4 IDH2 ATP7B PAG1 PRC1 SLC7A8 TIMM21 TUB PLEKHG3 MAP3K1 SLC46A1 CABIN1 CPE TSHZ1 ASPM MAGED4B CLCN5 UGT1A10 PHF2 XPC LAMC1
ZFX SALL1 CNTRL ENC1 GNB3 TSPYL4 DIPK1C TNPO2 PRKD3 ARHGEF7 AK7 RNF157 H2BC14 MGAT4A FANCC CHML CAND2 APOBEC3B GNAZ NUP50 BAG5 ABI2 ZNF212 PERP FOXD1
SHANK1 ANKRD36C PSPC1 TBCD MCM6 MYCBP2 NFATC3 RBM25 IL17RD HPDL EEPD1 MTARC1 ETV5 NCAPG DDX42 ALMS1 ZNF92 DGAT2 ZNF397 KIAA0408 WNK2 GM2A IER5 USP18 PTPRD
WSCD1 KIAA1614 DOCK4 CAVIN3 AS3MT ZNF502 ISYNA1 WWC3 HIP1 IVD DHDDS CHST6 PDK3 FCGR2A TNRC6C ANKRD13B NCALD HSP90AA1 STMN4 TNFRSF1B AHR GAP43 PAQR4 NTPCR NALF2
EXOSC9 CENPF GAREM1 PRXL2A DCAF4 CCDC89 SMARCB1 RPS6KA2 UBR7 DNMT1 USP2 ADGRB1 PDSS1 FLRT3 ZC3H7A ARHGEF10 ZNF286A CDH2 FAT1 SEMA3E PLPPR5 FGF10 DHX9 TRIO VAMP5
EN1 FOXRED2 DLX3 INCENP HMGB2 AEBP1 FYN ACKR4 YLPM1 ZBTB7C KALRN RPE65 GALNT15 GPX7 METAP2 BMERB1 CHRM5 POU3F3 ANLN BCL7A FLVCR2 TYRO3 NLK APLF TSPAN33
CPXM1 MAPK8IP3 DNAH14 EFNA2 LIPC SATB2 TTLL10 GPR63 DLGAP5 GSPT2 EHD3 SLC25A53 ATP1B2 CLDN11 ATP2B4 DIAPH2 GNG4 GRAMD1C NETO2 ZSCAN12 DDHD1 FASN ESRP2 C21orf58 REC8
NUSAP1 PHGDH PLCG1 C1orf115 TNS1 RFLNB TYW1B SOD1 FBLN2 SOX6 SLC1A3 PTCHD4 NDUFA6 INTU DBI TMEM271 ZNF521 RORA PNMA2 FGFR1 PARP1 BSN SH3TC2 ZNF710 CD200
CRACDL TRIM14 CCDC77 HTATSF1 TTYH1 NSG1 PCDHAC2 MDFI KIF23 STON2 C2orf72 GTF2I ABAT NOTCH1 ALDH3A2 PTGFRN NUP214 ZNF747 FAM120C KCTD14 IRX5 PGP ZNF396 PARP11 SEPTIN11
TUBB2B OLFM1 PHLDA3 ERLN PHLPP1 SEPTIN5 COL23A1 ATXN7L3B PDE3B TMPRSS9 ITGB3 RBM23 ANKRD9 CCSAP PDLIM1 FETUB CPPED1 CDKN2C MAPK4 SMOC1 PTCD3 MND1 AXIN2 PDE4A PQBP1
NDUFB11 GNG11 DPY19L1 VASH1 TRIM24 RRP7A QPRT NOVA1 VCAN HNRNPA3 BEND5 TTC28 MCMBP KIAA1549L LPL ADAMTS3 RAB40B CACNG8 NKD2 EYA2 SOX8 BPTF GREB1 MDN1 MAGED4
KIF26A ATCAY CLCN4 GOLIM4 DNAH6 SON HAUS8 TP53I11 MCM10 THRA WDHD1 ZMYND8 KCTD3 FGD4 RGS17 RTL10 ALDH2 ACVR2B GPAT2 AHRR KIFC1 GASK1A LRP3 JAM3 DNAI3
PYHIN1 SPON2 CHD7 SNU13 CHD8 HNRNPDL C2orf80 SYCE2 DIXDC1 H3C7 TTLL4 BTBD19 SNAP29 RBM19 SIPA1L2 CD82 CERT1 RAB9B FBXW12 EGFLAM ZNF668 ATOX1 SLC4A4 TRERF1 OLIG2
GNG2 ZNF331 SRRT DALRD3 NUP155 STAT5A ANKRD44 PLXNA4 UNC13A TTC16 SNAP25 ZC4H2 RRP1B HNRNPA1 MDC1 RGS12 ZDHHC15 ACAA2 NPTX2 KIF21A CGREF1 PANO1 XRCC6 MARK1 CFAP97
CYB5R5 TLE2 PARVB ARGLU1 RASEF GABBR2 MBNL3 ZNF711 CAMKV FBXW7 SRGAP2C HLA-A USP7 FANCB MAPK10 PPP2R3B FANCD2 HMG20B ADA EIF4EBP2 CPVL DNAJC17 OSBPL1A SMARCA5 LOC102724560
ARRB1 GHR GSG1L ALDH5A1 MCM7 CCN3 JSRP1 EFR3B RAD51 EXTL3 ATP5MJ SCAF4 C14orf132 MNX1 HELLS CDIP1 CDK18 MAP6 KNOP1 RAB4A ZNF676 RANBP1 ADAMTS9 EMILIN2 MANSC4
MAPK1IP1L RFX3 SEPTIN3 EDA2R MKRN3 NDRG2 FAM43A STS CASP2 LMTK1 GTSE1 BAZ1B SERHL2 TCAF1 VSNL1 H1-2 LRRC34 H2AC11 NCAM2 H3-3B CCNB1 CBLN1 DNASE1 CCNF FANCI
ECSCR FAM53A PIGL SHANK2 HSPA8 SALL2 RALGAPA2 ARK2C FAXDC2 FAM43B TEDC1 ACTL8 MYORG CCDC175 SRRM2 CIRBP U2SURP CA14 TEX35 MTSS1 TTLL2 PTPN18 MATCAP1 POU3F2 UNC5D
ATP9B SULT4A1 LGALSL BCHE ALPK3 KIF14 HOXB4 TMEM108 PRPH2 FAHD2B TRAF3IP2 PCSK6 C1D SV2A NUP85 KIAA1586 PGAP1 PHF11 LIFR RPP25 NDN NPS KANK1 COL16A1 SYAP1
SH3YL1 PCDHA3 MCM5 CDT1 SAXO5 DIP2C TTL GLS2 ZNF423 SORL1 RAPGEF5 ANKRD36B RGS6 ZNF724 DDX3X SNRPD3 PAXBP1 CIB2 ZIC1 UBE3A P2RY1 PER2 LPAR1 PRR14L EYA1
DDX5 ACY1 DUSP9 OLFML1 FAM47E-STBD1 NSD1 NDUFS1 VPS35L PROSER2 SSU72 CNKSR3 RPS4X LRRC58 ETV1 LDHA PNMA8B H1-10 TMEM100 HSP90AB1 CYP21A2 MSI1 SH2D3A COG2 ACTA2 CDH6
CDK5RAP2 DZIP1 PKIG MEIOB SYCE1L GDF11 SNRPD2 NFATC4 NDE1 CLYBL C1orf94 NIPSNAP1 MYO15B SAGE1 HNRNPD CAMK2N1 MICAL3 BIRC5 DEK FRMD4A PAXIP1 ZNF519 H4C15 LINGO1 ATF7IP
KLRC4-KLRK1 MTARC2 RAB11FIP1 SOX9 FREM1 TICRR PIK3IP1 EVL TFPI2 HIRIP3 HOXC8 DHRS1 RAB7B CENPI GPATCH2L APOBEC3C CPB1 ZNF280B SLC35F1 ERC2 NEFH CYFIP1 RAD18 KCNN2 DNALI1
DOCK3 POLH RASA4B ARHGAP42 TMOD2 SCN2A GINS1 TMEM278 SMARCA4 ADNP CACNA1H NKD1 CYB5A MAOB RIMKLA PAX6 KLRB1 APEX1 ZGRF1 ASCC3 PLPP7 BLVRA KIF4A RBM26 LRFN1
SHF NUDT11 CASP3 KIF15 IGFBP3 ADGRB3 DNA2 PLP1 STXBP1 RCCD1 ADCY1 ALDH1L2 SLK ZBTB39 ACVR2A SPRY1 PTER QPCT SOWAHC CFAP221 DUSP4 RPS27L DDX19A RTL8B PNMA8C
NRARP HDHD2 CABYR PCDH17 H2BC4 KAT7 LMNB1 NDRG4 ZNF429 PTGS1 OLIG1 MAFB DDX19B KDM6A COL4A1 WNK3 L2HGDH
